# CPC001 HCC515 24H-dibutyrylcyclic amp-10.0

Organism: Homo sapiens
Source: Enrichr library LINCS L1000 Chem Pert
Set type: genes differentially expressed after treatment with a drug or compound
Resource: https://clue.io/

Up-regulated or higher (92):
NRXN2, ACD, CDKL3, RTN3, ZNF783, MOG, ATP8B2, HLA-DMB, IER3, TCP10L3, ABHD6, CDK10, H2BC8, FGFR4, TPI1, ITGB1BP1, DNMT1, KHDRBS3, COPS7B, P2RY13, NBR1, TJAP1, PRKX, TAX1BP1, NPM1,
SIGLEC8, GAPDH, GRB7, PATJ, BICD2, LETM1, CAD, SPICE1, ALG12, PPIA, APMAP, HAVCR1, LMX1B, DPT, IL16, NPR2, PTMA, CIB2, IL17RB, MAU2, INF2, TOMM34, PRY, PDLIM4, IGHMBP2,
GTPBP8, CCND2, ISL1, IGHM, ING1, LMO4, FERMT2, TBX10, MEIS3P1, HLA-DRA, NFKBIE, KBTBD11, LOC145678, ZNF10, DTNA, KAT7, PPFIBP2, FSD1, MPZL1, LEPR, CAST, NPAS2, P2RY2, WNT6, ATXN2L,
ZNHIT2, RELB, MPP3, ITPR1, SUB1, MEAK7, CYP2E1, KRT19P2, KRT31, SFRP1, KLHL9, YME1L1, CXCL2, RPAIN, TAPBPL, COPS8, CDC14B

Down-regulated or lower (68):
ADAMTS7, ADD3, AKR1C1, ALDH6A1, AQP1, ARHGAP35, ATF4, ATP5PO, ATXN7L1, AURKA, AZI2, BABAM2, BAHD1, BAX, BCAT1, BCKDK, BEX4, BICD2, C2orf72, C6orf62, CACTIN, CASP10, CCDC40, CD55, CD6,
CEBPE, CELSR3, CENPS, CEP83, CIB2, CLDN7, CLEC4M, CREBBP, DAG1, DDX19A, DLEC1, DLK2, DPYD, DSCR4, ESS2, FAM163A, GARRE1, GATA3, HADHB, NPC1, NTRK2, OPLAH, PGRMC1, PLXDC1, PLXNA1,
QTMAN, RAB31, RSRP1, SGCB, SGF29, SIKE1, SLC22A1, SLC25A16, SLC38A6, SLC3A2, SSTR3, TMEM267, TNFRSF4, YJU2, ZMIZ1, ZNF821, ZNF862, ZNF91
